bexarotene 82146 rat GSE3952 sample 3564
Rattus norvegicus, Enrichr library Drug Perturbations from GEO

Study: GSE3952
Set type: genes differentially expressed after treatment with a drug or compound
Resource: http://www.ncbi.nlm.nih.gov/geo/

Up-regulated or higher (325):
HNRNPA3-PS1, Tecr, Huwe1, Capg, Coro1b, Ckb, App, Mgst3, Scarb1, RT1-Ba, Fasn, Col15a1, Lalba, Vcp, Lipe, Pkm, Arf1, Scnn1b, Taldo1, Rpsa, RT1-CE15, Nrp1, Atp5mc2, Atp6ap1, Cfb,
Rps18, Cox7a2l, H3f3b, Myl11, Picalm, Echs1, Arfgap2, Traf3ip2, Flot1, Map3k1, Dctn1, Ckm, LOC100360507, Wap, Serping1, Lrrc59, Aprt, Edf1, Csn1s1, Crabp2, Lgals1, G6pd, Pitpna, Tnxa-ps1, Tnnt3,
Rpl14, Pebp1, Ndufs7, LOC100364212, Arf4, Xpnpep1, Crip2, Rps3, Rps16, Cd9, Aplp2, Acta1, Cav1, Epcam, Hspa8, Mapk3, Cd36, Glul, Ftl1, Rpl21, Lipa, Muc4, C1r, Gabarap, Bgn,
Mtarc2, P4hb, Dbp, Col1a1, Csn3, Fabp5, Pabpc4, Lmna, Acsl1, Ppp2r1a, Krt5, LOC100362049, HBA1, Itgb4, Tubb5, Scd, Dab2, Eef2, Atp5mc1, Rpl15, Tnfrsf21, Mfge8, Anapc5, Sod3, Calu,
Ssr4, Clta, Ptov1, Gnb2, Mrfap1, Fabp6, Ackr3, Rpn1, Cdk4, Ndufb9, Actg1, Snd1, Mdh1, Ppp2r5a, Slc25a11, Krt18, Ak3, Ywhae, Ctsb, Ywhag, Psmb6, C1qb, Csn1s2a, Acly, Slc35b1,
Lamtor1, Alad, Pc, Sirt2, Rpl8l1, Rab12, Ppib, Cd81, Rpl3, Tpm2, Ap2m1, Tmem59, Dad1, Plin2, Rpl4, Tgfb3, Rps15, Rpl8, Rpn2, H19, Hspa9, Ca3, Krt19, Pdia6, Cluh,
Psmc1, Ctsd, Tmsb10, Apmap, Actb, Cyc1, Anxa6, Rpl27a, Myl9, Cd63, G0s2, Hdlbp, Fabp3, RT1-CE12, Tpsb2, Timp2, Rpl10, Ninj1, Bsg, Rpl12l2, Cd74, Gpx4, Rps24, Enpp3, Dgat1,
Gpx1, Mgp, Cfl1, Ctbp1, Nbl1, Uqcrfs1, Slc25a4, Olah, Hsp90ab1, Rap1b, Cox6b1, Rpl18, Arpc1b, Rpl28, Aldh2, Rpl6, Rps14, Hsd3b7, Tmed10, Akr1a1, Rps7, Lcn2, Rpl11, Tomm6, Sdc4,
SAA2, Tkt, Hnrnpab, Gdi2, Cdo1, Fth1, LOC687048, Rplp0, Prdx2, Tuba1c, Grina, C4b, Hadha, Copz1, Csrp1, Ahnak, Phb2, Eno1, Atp6v0c, Rps19, Slc25a1, Cbr1, Vat1, Acaa2, Ndrg2,
Lgals9, Capns1, Psmb3, Dync1h1, Rpl7a, Nedd8, Sparc, Psmb8, Atp5f1d, Gpx3, Rps3a, Gapdh, Ucp2, Apoe, Rpl18a, Pfn1, Gnai2, Ifitm3, Ppp1ca, Nucleolin, Aldoc, Rpl29, Spint2, Calr, Insig1,
Pcolce, Crtap, RT1-CE16, Csn2, RT1-Cl, RGD1562409, Pgam1, Crabp1, Rhob, Col5a1, Oaz1, Itgb1, Vps29, Napa, Rps9, Gstp1, Arf5, Psap, Fkbp11, Adrb3, Glycam1, Txn2, RT1-Db1, Lgals3, Cldn3,
Elob, Ptma, Eif4a2, Cd82, Cd14, Rps2, Rpl17-ps1, Pdap1, Csad, Tf, Clu, Hras, Rps5, Tmbim6, Ccng1, Eif2b2, Pck1, Fau, Eif4ebp1, Ldha, Myh4, Gpt, Rabac1, Morf4l2, Mt2,
Srebf1, Scamp2, Eef1g, Serpinh1, Aco1, Anxa2, Tspan3, Rpl9, Csap1, Rps10, Lbp, Rpl12, Aqp1, Pgk1, Slc27a1, RT1-A, Krt8, Psmd2, Aldoa, RT1-T24-4, Ptms, mt-Nd5, RT1-A2, Tpi1, LOC100361879

Down-regulated or lower (275):
Serpina3l, Fabp4, Hpx, Sdcbp, Atp1b3, Rpl10a, Serpina1, CYP2C6V2, Eef1a1, C3, Igbp1, Furin, Hp, mt-Nd2, Pmepa1, Ubc, Pcp4, Bhmt, Cd36l1, Omd, Bnip3l, Sftpc, Zfand6, Acadm, Atp5pb,
Nudt4, LOC499355, Ttr, Fga, Plekha1, Rpl22, Il18, Tma7, Cat, Etfa, Snrpel1, Mtch2, Cd200, Enpp2, H2az1, Rpl32l3, Rup2, Myl12a, Zfp36l1, Ndufc2, Efemp1, Dynll1, mt-Nd4, S100b, Sod2,
Atp5f1c, Serpina3c, Hibadh, Sub1, S100a10, Hnrnpa2b1, Prkar2b, Dcn, Gstt2, Rpl5, Cnn3, Cyp2c7, Ssr3, Rpl39, Cd59b, Pon1, Sult1a1, Hsd17b4, Gnai3, Fgg, Pcna, Rps8, Cox4i1, Ptp4a1, Ctsl,
Cp, Selenop, Idh2, Zranb2, Cyp2c7l1, Hikeshi, Nek7, Npm1, Tjp1, Sult2a1, mt-Nd1, Sik2, Serpinb9, Psma6, Rps27l, Rps15a, C4bpa, Kank2, Fuca1, HIAT1, Tor1aip2, mt-Cytb, Rps27a, Gsta5, Idh1,
F2, Fmo1, Rpl23, Cyb5a, Lpl, Gng10, Rpl27, Postn, Rbp4, Dock9, Cxcl14, Hpd, Aldob, Eif4g2, Cps1, Map1lc3a, Decr1, Rpl19l4, Tpt1, Gsta1, Cr1l, mt-Co2, Sod1, LOC100361864, Hsp90aa1,
Lamp2, Slc1a3, Ndufb4, Ddx3x, Cox7b, Serinc3, Rpl36, Lyz2, Scd, Uqcrc2, Rack1, Psma2, Mdfic, Cbfb, Churc1, Cfd, Atp5f1e, Cst3, Fbp1, Tuba1a, Xdh, LOC100363434, Aldh7a1, Hsd11b1, Kng2,
Sult2a6, Tcp11l2, Plagl1, Col5a2, Areg, Serpina3n, Myadm, Auh, Cstb, Cyp2c22, Rps29, Ndufab1, Becn1, Rps11, Cyp2c12, F2r, LOC501503, Atp5po, Bex3, Rps17, Gc, Ces1d, Apoc3, Apoh, Cox7a2,
Sult2a2, Rpl17, Ywhah, Plaat3, Ybx1, Fabp1, Cxcl13, Thrsp, Myl6b, Ndufa6, Rps26, Coxfa4, Ndufb6, Mpc1, Dcaf6, Tuba1b, Stmn1, Rpl30, Hadhb, Cyp2c23, Ccnl1, Cmtm6, Rpl24, Ginm1, Gnas,
LOC100361259, Cnbp, Uba52, B2m, Rps24l7, Mycbp2, Prnp, Tmsb4x, Sncg, Cyp2e1, mt-Co3, Dnaja1, Trim8, Rpl35, Srsf11, Alb, Itih4, Rplp2, Anxa1, Rps25, Cpe, Apoa2, mt-Co1, Pah, Rpl31,
Ezr, Hmgcs2, Ldhb, Apoc1, Ndufb3, Hnrnpf, Klf9, UGT2B17, Col3a1, Hbbl1, Ube2a, Calm2, Orm1, Rpl36al1, Serinc1, Ndufs6, Sem1, Ghr, Cox5a, Mug6, Eif3m, Cnpy2, Cd151, Spt1, Ahsg,
Cyp2d2, Rpl37, Itm2b, Ywhab, Aadat, Tmem47, Mgst1, Rps12, Pttg1ip, Pnrc2, Sdha, Slc25a30, Dbi, Col1a2, Cyp2c6, Cyp4f1, Ambp, Rps21, mt-Atp6, Pzp2, Man1a1, Vim, Gas5, Rab11fip3, Polr1d
